Organism: Homo sapiens
Source: Harmonizome dataset DeepCoverMOA Drug Mechanisms of Action
Set type: drug perturbation
Association: gene-small molecule associations by differential expression of gene following small molecule perturbation
Measurement: protein expression by mass spectrometry

High expression (100):
- PIP (prolactin induced protein)
- NFE2L3 (NFE2 like bZIP transcription factor 3)
- RASSF2 (Ras association domain family member 2)
- SLC3A2 (solute carrier family 3 member 2)
- LRFN1 (leucine rich repeat and fibronectin type III domain containing 1)
- NDST1 (N-deacetylase and N-sulfotransferase 1)
- RAD54L (RAD54 like)
- FAM76A (family with sequence similarity 76 member A)
- DCLRE1A (DNA cross-link repair 1A)
- ZNF799 (zinc finger protein 799)
- HSF2 (heat shock transcription factor 2)
- MRFAP1 (Morf4 family associated protein 1)
- TSPYL4 (TSPY like 4)
- VWA5B2 (von Willebrand factor A domain containing 5B2)
- PLAUR (plasminogen activator, urokinase receptor)
- NOVA1 (NOVA alternative splicing regulator 1)
- ARHGEF4 (Rho guanine nucleotide exchange factor 4)
- FAM13A (family with sequence similarity 13 member A)
- DPYSL4 (dihydropyrimidinase like 4)
- NHSL1 (NHS like 1)
- GOLGA4 (golgin A4)
- SYTL4 (synaptotagmin like 4)
- TYRO3 (TYRO3 protein tyrosine kinase)
- FIZ1 (FLT3 interacting zinc finger 1)
- NDFIP1 (Nedd4 family interacting protein 1)
- BMPR1B (bone morphogenetic protein receptor type 1B)
- PUS10 (pseudouridine synthase 10)
- ARL4C (ARF like GTPase 4C)
- SLC19A2 (solute carrier family 19 member 2)
- NKAP (NFKB activating protein)
- ALMS1 (ALMS1 centrosome and basal body associated protein)
- SEMA6B (semaphorin 6B)
- HSPBAP1 (HSPB1 associated protein 1)
- TEX15 (testis expressed 15, meiosis and synapsis associated)
- RAP1GAP2 (RAP1 GTPase activating protein 2)
- IFFO1 (intermediate filament family orphan 1)
- LTN1 (listerin E3 ubiquitin protein ligase 1)
- H1-5 (H1.5 linker histone, cluster member)
- TCHP (trichoplein keratin filament binding)
- FAM171A1 (family with sequence similarity 171 member A1)
- MIIP (migration and invasion inhibitory protein)
- PPP2R3A (protein phosphatase 2 regulatory subunit B''alpha)
- ZNF561 (zinc finger protein 561)
- SLC25A39 (solute carrier family 25 member 39)
- PRAME (PRAME nuclear receptor transcriptional regulator)
- VWA1 (von Willebrand factor A domain containing 1)
- R3HDM2 (R3H domain containing 2)
- RNF145 (ring finger protein 145)
- PLEKHJ1 (pleckstrin homology domain containing J1)
- G2E3 (G2/M-phase specific E3 ubiquitin protein ligase)
- SPIRE1 (spire type actin nucleation factor 1)
- SOX4 (SRY-box transcription factor 4)
- FAU (FAU ubiquitin like and ribosomal protein S30 fusion)
- ENO1 (enolase 1)
- CCDC170 (coiled-coil domain containing 170)
- FSTL1 (follistatin like 1)
- PDE5A (phosphodiesterase 5A)
- CCDC112 (coiled-coil domain containing 112)
- RNASET2 (ribonuclease T2)
- C12orf60 (chromosome 12 open reading frame 60)
- ZNF771 (zinc finger protein 771)
- SCARA3 (scavenger receptor class A member 3)
- WEE1 (WEE1 G2 checkpoint kinase)
- ABAT (4-aminobutyrate aminotransferase)
- COA5 (cytochrome c oxidase assembly factor 5)
- FAAP100 (FA core complex associated protein 100)
- NAP1L1 (nucleosome assembly protein 1 like 1)
- C6orf47 (chromosome 6 open reading frame 47)
- RABIF (RAB interacting factor)
- ZNF511 (zinc finger protein 511)
- RHOBTB3 (Rho related BTB domain containing 3)
- HMGCR (3-hydroxy-3-methylglutaryl-CoA reductase)
- ABLIM3 (actin binding LIM protein family member 3)
- RAB6B (RAB6B, member RAS oncogene family)
- MINDY4 (MINDY lysine 48 deubiquitinase 4)
- SVBP (small vasohibin binding protein)
- ANP32E (acidic nuclear phosphoprotein 32 family member E)
- RNF34 (ring finger protein 34)
- KLF10 (KLF transcription factor 10)
- AURKAIP1 (aurora kinase A interacting protein 1)
- DMD (dystrophin)
- RGN (regucalcin)
- MNT (MAX network transcriptional repressor)
- SATB1 (SATB homeobox 1)
- PIK3C2B (phosphatidylinositol-4-phosphate 3-kinase catalytic subunit type 2 beta)
- CSNK1D (casein kinase 1 delta)
- CPLANE1 (ciliogenesis and planar polarity effector complex subunit 1)
- ADAT2 (adenosine deaminase tRNA specific 2)
- EEF2KMT (eukaryotic elongation factor 2 lysine methyltransferase)
- IFT70B (intraflagellar transport 70B)
- RFXAP (regulatory factor X associated protein)
- ZNF587B (zinc finger protein 587B)
- MTRF1 (mitochondrial translation release factor 1)
- KLHL2 (kelch like family member 2)
- CCDC97 (coiled-coil domain containing 97)
- TRAIP (TRAF interacting protein)
- NES (nestin)
- MITD1 (microtubule interacting and trafficking domain containing 1)
- METTL17 (methyltransferase like 17)
- BIRC5 (baculoviral IAP repeat containing 5)

Low expression (99):
- ALS2CL (ALS2 C-terminal like)
- AZGP1 (alpha-2-glycoprotein 1, zinc-binding)
- SEPTIN5 (septin 5)
- ADIRF (adipogenesis regulatory factor)
- VPS37C (VPS37C subunit of ESCRT-I)
- PRKCH (protein kinase C eta)
- TIMM10 (translocase of inner mitochondrial membrane 10)
- GCH1 (GTP cyclohydrolase 1)
- DNAH1 (dynein axonemal heavy chain 1)
- TRAPPC2 (trafficking protein particle complex subunit 2)
- PTRHD1 (peptidyl-tRNA hydrolase domain containing 1)
- SLC25A36 (solute carrier family 25 member 36)
- PCBD1 (pterin-4 alpha-carbinolamine dehydratase 1)
- MYCBP (MYC binding protein)
- SERPINE1 (serpin family E member 1)
- MXRA7 (matrix remodeling associated 7)
- TMPO (thymopoietin)
- TPST1 (tyrosylprotein sulfotransferase 1)
- GDF15 (growth differentiation factor 15)
- NUCB2 (nucleobindin 2)
- AMACR (alpha-methylacyl-CoA racemase)
- HBA1 (hemoglobin subunit alpha 1)
- KMT2B (lysine methyltransferase 2B)
- MAPK12 (mitogen-activated protein kinase 12)
- CUTA (cutA divalent cation tolerance homolog)
- BLOC1S1 (biogenesis of lysosomal organelles complex 1 subunit 1)
- FBXO31 (F-box protein 31)
- SBSN (suprabasin)
- DES (desmin)
- RPGRIP1L (RPGRIP1 like)
- CDC42EP3 (CDC42 effector protein 3)
- TNKS2 (tankyrase 2)
- KBTBD8 (kelch repeat and BTB domain containing 8)
- NEDD4 (NEDD4 E3 ubiquitin protein ligase)
- TMOD2 (tropomodulin 2)
- MCRIP1 (MAPK regulated corepressor interacting protein 1)
- S100A6 (S100 calcium binding protein A6)
- MRPL50 (mitochondrial ribosomal protein L50)
- JRKL (JRK like)
- NCBP2AS2 (NCBP2 antisense 2 (head to head))
- ZNRD2 (zinc ribbon domain containing 2)
- PCBD2 (pterin-4 alpha-carbinolamine dehydratase 2)
- ATP7A (ATPase copper transporting alpha)
- LGALS1 (galectin 1)
- TXN2 (thioredoxin 2)
- LYSMD2 (LysM domain containing 2)
- NXT2 (nuclear transport factor 2 like export factor 2)
- EDEM2 (ER degradation enhancing alpha-mannosidase like protein 2)
- NOL3 (nucleolar protein 3)
- STING1 (stimulator of interferon response cGAMP interactor 1)
- ASNSD1 (asparagine synthetase domain containing 1)
- S100A14 (S100 calcium binding protein A14)
- MIF (macrophage migration inhibitory factor)
- GALNT4 (polypeptide N-acetylgalactosaminyltransferase 4)
- ANAPC11 (anaphase promoting complex subunit 11)
- TOMM5 (translocase of outer mitochondrial membrane 5)
- PPP1R15B (protein phosphatase 1 regulatory subunit 15B)
- RERE (arginine-glutamic acid dipeptide repeats)
- ATG2A (autophagy related 2A)
- FNIP1 (folliculin interacting protein 1)
- OGFOD3 (2-oxoglutarate and iron dependent oxygenase domain containing 3)
- VAMP4 (vesicle associated membrane protein 4)
- PCMTD2 (protein-L-isoaspartate (D-aspartate) O-methyltransferase domain containing 2)
- CENPH (centromere protein H)
- SRI (sorcin)
- TPM2 (tropomyosin 2)
- ZNF276 (zinc finger protein 276)
- KDELR1 (KDEL endoplasmic reticulum protein retention receptor 1)
- KDELR3 (KDEL endoplasmic reticulum protein retention receptor 3)
- PFDN1 (prefoldin subunit 1)
- GID8 (GID complex subunit 8 homolog)
- ZNF776 (zinc finger protein 776)
- TPM1 (tropomyosin 1)
- CCN2 (cellular communication network factor 2)
- APOE (apolipoprotein E)
- SH2B2 (SH2B adaptor protein 2)
- TOM1L2 (target of myb1 like 2 membrane trafficking protein)
- SOCS2 (suppressor of cytokine signaling 2)
- RCAN1 (regulator of calcineurin 1)
- HGH1 (HGH1 cochaperone)
- ATP9A (ATPase phospholipid transporting 9A)
- HRH1 (histamine receptor H1)
- MGMT (O-6-methylguanine-DNA methyltransferase)
- HYKK (hydroxylysine kinase)
- UBE2F (ubiquitin conjugating enzyme E2 F (putative))
- TMSB10 (thymosin beta 10)
- FEM1C (fem-1 homolog C)
- PUDP (pseudouridine 5'-phosphatase)
- TPM4 (tropomyosin 4)
- PGPEP1 (pyroglutamyl-peptidase I)
- PPFIBP1 (PPFIB scaffold protein 1)
- SS18 (SS18 subunit of BAF chromatin remodeling complex)
- ZNF646 (zinc finger protein 646)
- FLNB (filamin B)
- S100A11 (S100 calcium binding protein A11)
- CSTF2 (cleavage stimulation factor subunit 2)
- NENF (neudesin neurotrophic factor)
- TM7SF2 (transmembrane 7 superfamily member 2)
- SUCLG2 (succinate-CoA ligase GDP-forming subunit beta)

Set: 3-Benzotriazol-propionic acid
Link: https://pubchem.ncbi.nlm.nih.gov/compound/563218
